SH2D3A
Homo sapiens, Harmonizome dataset CM4AI KOLF21J CRISPRi Gene Perturbation Atlas

SH2 domain containing 3A.  (NCBI Entrez Gene Database, 10045)

Set type: gene perturbation
Association: gene-gene perturbation associations by differential expression of gene A following perturbation of gene B
Measurement: gene expression by RNA-seq

Increased expression (236):
RNF227, NPSR1, EPHX4, MSC, TMEM86B, GFI1B, TF, CORO6, FAM216B, PTGFR, PDE6C, SPATA9, HTR4, MAPK15, FGF4, RBBP8NL, IRF8, GALNT5, SMIM35, SLC46A2, JOSD2, CARMIL3, MAP3K7CL, ERVV-2, OR2AG1,
C1orf141, MUC5B, BAAT, ADAD2, TRIM15, PCDHB7, NEUROD4, SLC35G6, DIRAS3, OR51D1, GJB4, SLC28A2, RNASE7, CTDNEP1, PRSS22, GPT, NRSN1, OR5A1, CD22, NPC1L1, C8orf74, ALDH8A1, TIE1, KCNE2, CX3CR1,
HBB, NCCRP1, ASGR2, LOC105378220, ITIH2, ZNF804A, SPINT4, CYP2E1, EPCIP, XKR3, VSIG8, DYNLRB2, PXDC1, GDF6, TIMD4, PTH, PCK1, MS4A13, MIOX, NEURL3, DNAAF19, REELD1, NHERF4, INSYN1, CBY2,
FYB1, PTH1R, ZAR1, STX11, EXOC3L4, NPFF, PTTG2, PVRIG, FAM3D, TBX20, TMEM212, CD274, PDE6A, PCDHB12, IGFL2, ACTL8, CDX2, OR2L2, GLP2R, SLC9A4, RNF113B, SCRT2, CYP2F1, CCDC13, TUBA3E,
SVEP1, SPINK4, GOLGA8K, CLEC4D, PAGE2, NPFFR1, WFDC6, DMRTB1, NXNL1, LRRC43, MAGEA2B, TFAP2D, ZNF366, CABP7, ZNF735, SMIM22, TBPL2, FCN3, GPR50, TSPAN32, MAB21L3, MAGEE2, ENTPD8, BHMT, GPR146,
DCN, MOS, CD28, CTSE, GDPD3, C7orf33, FGB, SPEF1, CCDC154, KLK2, SLC31A2, FBXO40, EMILIN1, RPS25, C22orf42, PRSS55, GLRA1, CEACAM21, WFDC10A, HHIPL2, BIN2, PGM5, AQP1, TRPM8, PRAP1,
ZPLD1, PADI4, GREM1, ADGRF5, MAEL, KIF4B, EPX, ECM1, DKK2, EEFSEC, SLC45A1, CCDC17, CA11, ERFE, SLC10A1, TIAM2, DEXI, TM7SF3, DTNA, MORF4L1, ZNF816, LRRC8B, URI1, ISYNA1, TIMM9,
AJAP1, OAS3, RSPH10B, VRK3, MPZL1, OLFM2, SPX, WNK4, ELOVL2, EAF2, PLAC1, SRSF5, SBK1, MDM4, POP1, KCNK12, NAA40, POLR2L, CASP9, BRWD3, EFR3B, CDCA4, ZNF33B, NDFIP2, RBFOX3,
OR52N2, SP4, PON3, PPFIA4, TAP2, RNF217, TMEM250, LRP3, RFK, TMEM26, CMSS1, RBPJL, CYP4Z1, CSTB, RASGRP4, SNAI2, CDH6, TNNI3K, LAMP5, TMEM255A, FAM167B, ILF2, ATP23, PTPN23, TGOLN2,
TUBB6, APPBP2, NOL11, PSMB5, YIF1B, STBD1, NPTXR, PTGDR, CLMN, ATAD2B, WNT5B

Decreased expression (115):
- MOB3C (MOB kinase activator 3C)
- PCDHB3 (protocadherin beta 3)
- CCDC157 (coiled-coil domain containing 157)
- SCN7A (sodium voltage-gated channel alpha subunit 7)
- SEMA4F (ssemaphorin 4F)
- CCDC78 (coiled-coil domain containing 78)
- LTBR (lymphotoxin beta receptor)
- TAFA1 (TAFA chemokine like family member 1)
- OLIG2 (oligodendrocyte transcription factor 2)
- SLC39A4 (solute carrier family 39 member 4)
- LATS1 (large tumor suppressor kinase 1)
- NT5M (5',3'-nucleotidase, mitochondrial)
- B3GNT2 (UDP-GlcNAc:betaGal beta-1,3-N-acetylglucosaminyltransferase 2)
- ACRBP (acrosin binding protein)
- NRGN (neurogranin)
- LANCL3 (LanC like family member 3)
- SMYD1 (SET and MYND domain containing 1)
- GALNT9 (polypeptide N-acetylgalactosaminyltransferase 9)
- ZMYND12 (zinc finger MYND-type containing 12)
- PRSS53 (serine protease 53)
- ABHD1 (abhydrolase domain containing 1)
- SLC11A1 (solute carrier family 11 member 1)
- AADACL3 (arylacetamide deacetylase like 3)
- ZNF285 (zinc finger protein 285)
- MSMP (microseminoprotein, prostate associated)
- ASB5 (ankyrin repeat and SOCS box containing 5)
- KCND3 (potassium voltage-gated channel subfamily D member 3)
- RUNX3 (RUNX family transcription factor 3)
- ADAM12 (ADAM metallopeptidase domain 12)
- FAM217A (family with sequence similarity 217 member A)
- CENATAC (centrosomal AT-AC splicing factor)
- FAM153A (family with sequence similarity 153 member A)
- WDR87 (WD repeat domain 87)
- CCDC177 (coiled-coil domain containing 177)
- DRD2 (dopamine receptor D2)
- HSD17B1 (hydroxysteroid 17-beta dehydrogenase 1)
- SCG2 (secretogranin II)
- ESPNL (espin like)
- AK8 (adenylate kinase 8)
- GTF2F1 (general transcription factor IIF subunit 1)
- NPY5R (neuropeptide Y receptor Y5)
- CCL28 (C-C motif chemokine ligand 28)
- HYI (hydroxypyruvate isomerase (putative))
- PHTF1 (putative homeodomain transcription factor 1)
- CHST11 (carbohydrate sulfotransferase 11)
- DHX38 (DEAH-box helicase 38)
- HS3ST5 (heparan sulfate-glucosamine 3-sulfotransferase 5)
- IFFO1 (intermediate filament family orphan 1)
- HCK (HCK proto-oncogene, Src family tyrosine kinase)
- HEMK1 (HemK methyltransferase 1, mitochondrial release factors N(5)-glutamine)
- POT1 (protection of telomeres 1)
- NIT1 (nitrilase 1)
- PPP2R5D (protein phosphatase 2 regulatory subunit B'delta)
- SPARCL1 (SPARC like 1)
- CAPN6 (calpain 6)
- AGER (advanced glycosylation end-product specific receptor)
- LINC02762 (long independently transcribed non-coding RNA 2762)
- BPTF (bromodomain PHD finger transcription factor)
- PLA2G10 (phospholipase A2 group X)
- MPZL2 (myelin protein zero like 2)
- CCDC172 (coiled-coil domain containing 172)
- TMEM126A (transmembrane protein 126A)
- RNF32 (ring finger protein 32)
- PRSS27 (serine protease 27)
- LIPT2-AS1 (LIPT2 antisense RNA 1)
- TMOD1 (tropomodulin 1)
- ARPC5L (actin related protein 2/3 complex subunit 5 like)
- PIGG (phosphatidylinositol glycan anchor biosynthesis class G (EMM blood group))
- POLR2M (RNA polymerase II subunit M)
- SYT1 (synaptotagmin 1)
- MTLN (mitoregulin)
- PRMT7 (protein arginine methyltransferase 7)
- PLEKHG3 (pleckstrin homology and RhoGEF domain containing G3)
- FGF22 (fibroblast growth factor 22)
- TBX6 (T-box transcription factor 6)
- LRTM1 (leucine rich repeat transmembrane protein 1)
- SGMS1 (sphingomyelin synthase 1)
- PTPN9 (protein tyrosine phosphatase non-receptor type 9)
- SSU72 (SSU72 homolog, RNA polymerase II CTD phosphatase)
- MCU (mitochondrial calcium uniporter)
- ANGPT1 (angiopoietin 1)
- SHOX (SHOX homeobox)
- DDR2 (discoidin domain receptor tyrosine kinase 2)
- TENM3 (teneurin transmembrane protein 3)
- LIF (LIF interleukin 6 family cytokine)
- UNC5D (unc-5 netrin receptor D)
- VMA21 (vacuolar ATPase assembly factor VMA21)
- IQUB (IQ motif and ubiquitin domain containing)
- ATP6V0A4 (ATPase H+ transporting V0 subunit a4)
- SMAD9 (SMAD family member 9)
- PCDHB15 (protocadherin beta 15)
- TSPAN7 (tetraspanin 7)
- RBAK (RB associated KRAB zinc finger)
- PTPN3 (protein tyrosine phosphatase non-receptor type 3)
- ZNF649 (zinc finger protein 649)
- JUP (junction plakoglobin)
- SPATC1L (spermatogenesis and centriole associated 1 like)
- USP21 (ubiquitin specific peptidase 21)
- DOCK11 (dedicator of cytokinesis 11)
- SOS2 (SOS Ras/Rho guanine nucleotide exchange factor 2)
- WDPCP (WD repeat containing planar cell polarity effector)
- GNA14 (G protein subunit alpha 14)
- MRPS11 (mitochondrial ribosomal protein S11)
- STK32C (serine/threonine kinase 32C)
- DAZL (deleted in azoospermia like)
- PTPN4 (protein tyrosine phosphatase non-receptor type 4)
- PRPF40A (pre-mRNA processing factor 40A)
- TMEM91 (transmembrane protein 91)
- B3GALT1 (beta-1,3-galactosyltransferase 1)
- RBM41 (RNA binding motif protein 41)
- SLC38A7 (solute carrier family 38 member 7)
- PICK1 (protein interacting with PRKCA 1)
- IL18BP (interleukin 18 binding protein)
- GAS1 (growth arrest specific 1)
- YAF2 (YY1 associated factor 2)
